Organism: Homo sapiens
Source: Enrichr library LINCS L1000 Chem Pert
Set type: genes differentially expressed after treatment with a drug or compound
Resource: https://clue.io/

Up-regulated or higher (69):
ABCC3, AKR1C1, AKR1C2, AKR1C3, ANXA13, AQP3, ASS1, ATP2B1, BBX, BEX1, BEX3, BTG1, CA12, CAMK2N1, CERS6, CES1, CFB, CLGN, CLU, CPS1, CTSD, CXCL14, CXCR4, CYP1B1, EDEM1,
FGA, FGG, FLRT3, FOXF2, FXYD3, GARRE1, GPX2, HERC6, HK1, IFIT1, IL7R, ISG15, KCNJ2, LGALS3BP, LXN, MARCKS, MLPH, MX1, MX2, NR3C1, NRIP1, NTS, P4HTM, PDZK1IP1, PLPP3,
PROS1, PTGS2, RAP1GAP, RRAGD, RSAD2, SCUBE2, SELENBP1, SIK1, SLPI, SMARCA1, SOX9, SPOCK2, STC1, TBC1D9, TCF7, TFF1, TM4SF4, TSKU, TTC39A

Down-regulated or lower (49):
- THBS2 (thrombospondin 2)
- SCG5 (secretogranin V)
- THBS1 (thrombospondin 1)
- USP6NL (USP6 N-terminal like)
- TES (testin LIM domain protein)
- RAI14 (retinoic acid induced 14)
- IGFBP7 (insulin like growth factor binding protein 7)
- MAGEB2 (MAGE family member B2)
- SPARC (secreted protein acidic and cysteine rich)
- STAR (steroidogenic acute regulatory protein)
- TAGLN (transgelin)
- OSBPL3 (oxysterol binding protein like 3)
- PCNA (proliferating cell nuclear antigen)
- NDP (norrin cystine knot growth factor NDP)
- COL3A1 (collagen type III alpha 1 chain)
- TAGLN2 (transgelin 2)
- EFHD2 (EF-hand domain family member D2)
- ACTA2 (actin alpha 2, smooth muscle)
- FN1 (fibronectin 1)
- CST6 (cystatin E/M)
- HOPX (HOP homeobox)
- COX7A1 (cytochrome c oxidase subunit 7A1)
- SNRPB (small nuclear ribonucleoprotein polypeptides B and B1)
- COL1A2 (collagen type I alpha 2 chain)
- GRAMD2B (GRAM domain containing 2B)
- PPP2R3C (protein phosphatase 2 regulatory subunit B''gamma)
- IL1R2 (interleukin 1 receptor type 2)
- MGP (matrix Gla protein)
- GPER1 (G protein-coupled estrogen receptor 1)
- PLK1 (polo like kinase 1)
- PLCB1 (phospholipase C beta 1)
- RAMP1 (receptor activity modifying protein 1)
- CTNNAL1 (catenin alpha like 1)
- MYLK (myosin light chain kinase)
- FOSL1 (FOS like 1, AP-1 transcription factor subunit)
- SERPINE1 (serpin family E member 1)
- EFEMP1 (EGF-like fibulin extracellular matrix protein 1)
- CCN1 (cellular communication network factor 1)
- PROM1 (prominin 1)
- CCL2 (C-C motif chemokine ligand 2)
- CSTA (cystatin A)
- ITM2A (integral membrane protein 2A)
- CCND2 (cyclin D2)
- FILIP1L (filamin A interacting protein 1 like)
- SDC2 (syndecan 2)
- DCN (decorin)
- TPM1 (tropomyosin 1)
- DHRS2 (dehydrogenase/reductase 2)
- MMP12 (matrix metallopeptidase 12)

Gene list: LJP006 A549 24H-dasatinib-1.11
